# Phenylephrine (hydrochloride)_HT-29

Organism: Homo sapiens
Source: Harmonizome dataset Tahoe Therapeutics Tahoe 100M Perturbation Atlas
Set type: drug perturbation
Association: gene-drug perturbation associations by differential expression of gene following drug perturbation
Measurement: gene expression by RNA-seq

Phenylephrine (hydrochloride) perturbation in HT-29 cell line (Tahoe Therapeutics)

Increased expression (100):
- HSP90B1 (heat shock protein 90 beta family member 1)
- NDRG1 (N-myc downstream regulated 1)
- GOLGA4 (golgin A4)
- PDIA3 (protein disulfide isomerase family A member 3)
- P4HA1 (prolyl 4-hydroxylase subunit alpha 1)
- PABPC1 (poly(A) binding protein cytoplasmic 1)
- FAM13A (family with sequence similarity 13 member A)
- FTL (ferritin light chain)
- RPS3 (ribosomal protein S3)
- KMT2C (lysine methyltransferase 2C)
- ERRFI1 (ERBB receptor feedback inhibitor 1)
- RPS2 (ribosomal protein S2)
- HSP90AB1 (heat shock protein 90 alpha family class B member 1)
- MBNL2 (muscleblind like splicing regulator 2)
- DNAJC3 (DnaJ heat shock protein family (Hsp40) member C3)
- B2M (beta-2-microglobulin)
- GFPT1 (glutamine--fructose-6-phosphate transaminase 1)
- RBPJ (recombination signal binding protein for immunoglobulin kappa J region)
- GAPDH (glyceraldehyde-3-phosphate dehydrogenase)
- DSCAM (DS cell adhesion molecule)
- ZNF292 (zinc finger protein 292)
- RPS8 (ribosomal protein S8)
- P4HB (prolyl 4-hydroxylase subunit beta)
- ENO1 (enolase 1)
- RPS12 (ribosomal protein S12)
- ESYT2 (extended synaptotagmin 2)
- RPL21 (ribosomal protein L21)
- OGA (O-GlcNAcase)
- HYOU1 (hypoxia up-regulated 1)
- HELZ (helicase with zinc finger)
- PDIA6 (protein disulfide isomerase family A member 6)
- PPP1R15A (protein phosphatase 1 regulatory subunit 15A)
- PIK3C2A (phosphatidylinositol-4-phosphate 3-kinase catalytic subunit type 2 alpha)
- NPM1 (nucleophosmin 1)
- FHIP1A (FHF complex subunit HOOK interacting protein 1A)
- PDIA4 (protein disulfide isomerase family A member 4)
- TAF15 (TATA-box binding protein associated factor 15)
- VEGFA (vascular endothelial growth factor A)
- CCNY (cyclin Y)
- RPS6 (ribosomal protein S6)
- KIF5B (kinesin family member 5B)
- HSPD1 (heat shock protein family D (Hsp60) member 1)
- CALR (calreticulin)
- RICTOR (RPTOR independent companion of MTOR complex 2)
- APLP2 (amyloid beta precursor like protein 2)
- PLOD2 (procollagen-lysine,2-oxoglutarate 5-dioxygenase 2)
- FBXO32 (F-box protein 32)
- RPS19 (ribosomal protein S19)
- TSC22D2 (TSC22 domain family member 2)
- UBR5 (ubiquitin protein ligase E3 component n-recognin 5)
- RPL23 (ribosomal protein L23)
- SET (SET nuclear proto-oncogene)
- MXI1 (MAX interactor 1, dimerization protein)
- EIF1 (eukaryotic translation initiation factor 1)
- KMT2E (lysine methyltransferase 2E (inactive))
- NUP58 (nucleoporin 58)
- FNDC3B (fibronectin type III domain containing 3B)
- RNMT (RNA guanine-7 methyltransferase)
- SUCO (SUN domain containing ossification factor)
- KDM6A (lysine demethylase 6A)
- HSPA5 (heat shock protein family A (Hsp70) member 5)
- RPL18 (ribosomal protein L18)
- ARID4B (AT-rich interaction domain 4B)
- CANX (calnexin)
- RNF145 (ring finger protein 145)
- RPLP1 (ribosomal protein lateral stalk subunit P1)
- PGK1 (phosphoglycerate kinase 1)
- TAF1D (TATA-box binding protein associated factor, RNA polymerase I subunit D)
- HERPUD1 (homocysteine inducible ER protein with ubiquitin like domain 1)
- TRA2A (transformer 2 alpha homolog)
- MORF4L2 (mortality factor 4 like 2)
- LSM14A (LSM14A mRNA processing body assembly factor)
- SRP54 (signal recognition particle 54)
- RB1CC1 (RB1 inducible coiled-coil 1)
- ERO1A (endoplasmic reticulum oxidoreductase 1 alpha)
- RPS13 (ribosomal protein S13)
- RAB6A (RAB6A, member RAS oncogene family)
- JMY (junction mediating and regulatory protein, p53 cofactor)
- CREBRF (CREB3 regulatory factor)
- HSPA9 (heat shock protein family A (Hsp70) member 9)
- HNRNPDL (heterogeneous nuclear ribonucleoprotein D like)
- ANKRD12 (ankyrin repeat domain 12)
- SF3B1 (splicing factor 3b subunit 1)
- ATP2B1 (ATPase plasma membrane Ca2+ transporting 1)
- RPS25 (ribosomal protein S25)
- INSIG2 (insulin induced gene 2)
- KDM2A (lysine demethylase 2A)
- ZNF638 (zinc finger protein 638)
- RPS17 (ribosomal protein S17)
- TTC3 (tetratricopeptide repeat domain 3)
- UBA6 (ubiquitin like modifier activating enzyme 6)
- KDM3A (lysine demethylase 3A)
- KLHL24 (kelch like family member 24)
- PNPLA8 (patatin like domain 8, phospholipase A2)
- FNIP1 (folliculin interacting protein 1)
- CDK8 (cyclin dependent kinase 8)
- RPL31 (ribosomal protein L31)
- AKAP9 (A-kinase anchoring protein 9)
- ATXN2 (ataxin 2)
- MINDY2 (MINDY lysine 48 deubiquitinase 2)

Decreased expression (100):
- ST3GAL1 (ST3 beta-galactoside alpha-2,3-sialyltransferase 1)
- CD55 (CD55 molecule (Cromer blood group))
- SLC45A4 (solute carrier family 45 member 4)
- ACTN4 (actinin alpha 4)
- LMO7 (LIM domain 7)
- TPT1 (tumor protein, translationally-controlled 1)
- KRT8 (keratin 8)
- MYH14 (myosin heavy chain 14)
- SMAD3 (SMAD family member 3)
- KRT18 (keratin 18)
- SLC12A2 (solute carrier family 12 member 2)
- CYP3A5 (cytochrome P450 family 3 subfamily A member 5)
- LOC102724023 (glutamine amidotransferase class 1 domain containing 3B)
- TRAPPC9 (trafficking protein particle complex subunit 9)
- PITPNC1 (phosphatidylinositol transfer protein cytoplasmic 1)
- TNFRSF21 (TNF receptor superfamily member 21)
- LAMA4 (laminin subunit alpha 4)
- BCL2L1 (BCL2 like 1)
- WWC1 (WW and C2 domain containing 1)
- NECTIN2 (nectin cell adhesion molecule 2)
- STK24 (serine/threonine kinase 24)
- ANXA2 (annexin A2)
- MYO1E (myosin IE)
- NAALADL2 (N-acetylated alpha-linked acidic dipeptidase like 2)
- NSMCE2 (NSE2 SUMO ligase component of SMC5/6 complex)
- SEPTIN9 (septin 9)
- KRT20 (keratin 20)
- PATJ (PATJ crumbs cell polarity complex component)
- ROCK2 (Rho associated coiled-coil containing protein kinase 2)
- B4GALT5 (beta-1,4-galactosyltransferase 5)
- RAB7A (RAB7A, member RAS oncogene family)
- VCL (vinculin)
- TJP1 (tight junction protein 1)
- ASAP2 (ArfGAP with SH3 domain, ankyrin repeat and PH domain 2)
- TRIB1 (tribbles pseudokinase 1)
- ABCC3 (ATP binding cassette subfamily C member 3)
- PTPRK (protein tyrosine phosphatase receptor type K)
- CCSER1 (coiled-coil serine rich protein 1)
- ACTG1 (actin gamma 1)
- NTN4 (netrin 4)
- FLNB (filamin B)
- TMSB10 (thymosin beta 10)
- EXOC4 (exocyst complex component 4)
- EZR (ezrin)
- IMMP2L (inner mitochondrial membrane peptidase subunit 2)
- MAML3 (mastermind like transcriptional coactivator 3)
- TXNRD1 (thioredoxin reductase 1)
- EGR1 (early growth response 1)
- LMNA (lamin A/C)
- ID1 (inhibitor of DNA binding 1)
- LPP (LIM domain containing preferred translocation partner in lipoma)
- ZBTB20 (zinc finger and BTB domain containing 20)
- LRRFIP1 (LRR binding FLII interacting protein 1)
- PRKN (parkin RBR E3 ubiquitin protein ligase)
- KIAA0232 (KIAA0232)
- ETV6 (ETS variant transcription factor 6)
- ARHGAP23 (Rho GTPase activating protein 23)
- EXT1 (exostosin glycosyltransferase 1)
- NF1 (neurofibromin 1)
- KLK10 (kallikrein related peptidase 10)
- TBL1XR1 (TBL1X/Y related 1)
- CAPN8 (calpain 8)
- GAREM1 (GRB2 associated regulator of MAPK1 subtype 1)
- JUN (Jun proto-oncogene, AP-1 transcription factor subunit)
- WNT2B (Wnt family member 2B)
- ABLIM1 (actin binding LIM protein 1)
- NFAT5 (nuclear factor of activated T cells 5)
- NIBAN2 (niban apoptosis regulator 2)
- DIAPH2 (diaphanous related formin 2)
- AHNAK (AHNAK nucleoprotein)
- PLAUR (plasminogen activator, urokinase receptor)
- C6orf132 (chromosome 6 open reading frame 132)
- SULF2 (sulfatase 2)
- BAIAP2L1 (BAR/IMD domain containing adaptor protein 2 like 1)
- RNF213 (ring finger protein 213)
- ATP1B1 (ATPase Na+/K+ transporting subunit beta 1)
- LATS2 (large tumor suppressor kinase 2)
- CD2AP (CD2 associated protein)
- FOXO1 (forkhead box O1)
- SLC7A1 (solute carrier family 7 member 1)
- GCNT3 (glucosaminyl (N-acetyl) transferase 3, mucin type)
- KLF3 (KLF transcription factor 3)
- DDX5 (DEAD-box helicase 5)
- SDC4 (syndecan 4)
- B4GALNT3 (beta-1,4-N-acetyl-galactosaminyltransferase 3)
- PPARD (peroxisome proliferator activated receptor delta)
- GMDS (GDP-mannose 4,6-dehydratase)
- CTBP2 (C-terminal binding protein 2)
- TACC2 (transforming acidic coiled-coil containing protein 2)
- ANXA11 (annexin A11)
- SLC2A1 (solute carrier family 2 member 1)
- CAPZB (capping actin protein of muscle Z-line subunit beta)
- SAMD12 (sterile alpha motif domain containing 12)
- PYGB (glycogen phosphorylase B)
- DGKH (diacylglycerol kinase eta)
- PDE4D (phosphodiesterase 4D)
- RALY (RALY heterogeneous nuclear ribonucleoprotein)
- ARHGAP32 (Rho GTPase activating protein 32)
- RHPN2 (rhophilin Rho GTPase binding protein 2)
- EIF4G3 (eukaryotic translation initiation factor 4 gamma 3)
